# BC-20-WA90_1uM

Organism: Homo sapiens
Source: Harmonizome dataset NIBR DRUG-seq U2OS MoA Box Gene Expression Profiles
Set type: drug perturbation
Association: gene-drug perturbation associations by differential expression of gene following drug perturbation
Measurement: gene expression by RNA-seq

Dose=1uM, Smarca2-IN-7, ATPase SMARCA2, SMARCA4 Inhibitor targeting SMARCA2, SMARCA4 (Novartis, 145986542)

Increased expression (221):
CLPTM1L, RPS29, LAMTOR4, RPS21, FAU, GPX4, CCDC167, NAA38, COX6B1, RPL37, RPL18A, UPP1, COX8A, RPL37A, PHPT1, RPLP2, RPL38, MCRIP1, CENPM, CALY, ROMO1, TBCB, DNAJB2, RPS27, MZT2B,
TMEM109, BOLA2B, RPS15, CLU, TMSB10, COMMD4, UQCR10, CCNI, RPS17, POLR2L, RPL39, COX5B, UBA52, RPL28, DTYMK, APLP1, HSPB1, RPLP1, APOBEC3B, NDUFB10, RPL41, UQCR11, PSMB6, LAGE3, RPS19,
MLF2, SNX8, TNNI3, SSNA1, RPS9, CISD3, NDUFB7, NENF, ACOT2, ATP5MC1, ACOT1, RPS10, NDUFA11, CENPX, UBC, TMEM205, ATOX1, ZNHIT1, UBB, RPS3, RPL35, HIGD2A, RPS28, RPL32, PSMB3,
VPS28, NDUFB11, FAAP20, MYL12B, ERGIC3, RPP21, RPL8, ATP6V0B, ELOB, POLR2J, COX6A1, ECI1, CKB, PTRHD1, SUN3, MAPK8IP2, C12orf57, PTOV1, TIMP1, UQCC2, POLR2E, PRDX5, BAIAP2L1, OST4, TMEM160,
GUK1, ADM, CAPNS1, TUBG1, RPL18, ATP5MF, RPL35A, RRAS, ANAPC11, HDGF, MICOS10, ASMTL, POU4F3, SYNGR2, PSMC3, POLD4, ZDHHC12, FMC1-LUC7L2, PDXK, HYAL2, METRN, NDUFA13, POLR2I, POP7, SNRNP70,
RABAC1, PRDX1, TMEM258, NDUFA2, LSM7, NDUFA3, RPL13A, TMEM9, TMEM219, SEM1, MRPL36, RNASEK, DPM3, RPS18, ATP5F1A, COX7A2, ARL2, NDUFS7, NHP2, CCDC85B, GSTP1, NDUFA6, TIMM10, CNRIP1, MRPL41,
SNRPB, RPL36, PIKFYVE, SELENOM, TAF6, BCL2L12, IFT43, MLST8, CCDC12, CCNB1, C22orf39, SLC25A6, PTP4A3, CLPP, COXFA4, UBL5, MPG, PDE4A, RPS16, CPT1A, ATP5MC2, ETFB, YIF1B, NF2, BCL7C,
AURKAIP1, DYNLL1, GAS6, PFDN5, FOXP1, TSTD1, MIEN1, ROGDI, NDUFA9, CDCA3, RRM2, SFTPA2, NDUFB4, RPL30, ELFN1, NDUFS8, SMAD6, ENHO, RNASEH2C, POLR2F, SNRPD2, BUD31, DDAH2, MICOS13, BLVRB,
NDUFS2, RPL31, DRAP1, IL3RA, RPS15A, MRPL13, COX4I1, MRPL52, CLDN6, FLOT1, POLR2G, NDUFC1, FIBCD1, MYDGF, SYP, SELENON, SLC6A3, NQO1, PSMD1, TMBIM6, MICALL1

Decreased expression (259):
HRNR, KRT81, NFKBIA, CPA4, KRT75, SERPINH1, INHBA, RXYLT1, FSTL1, FHL2, SPARC, TGFBI, LOXL1, LRRC37B, DCBLD2, CMTM3, TARDBP, MAGED1, PMEPA1, TPM1, CNN3, TNNT2, KRT34, LAYN, CRYAB,
CXCL14, KLK6, IGFBP5, FRMD5, KRT17, MCAM, TRIM16, SPATS2L, CALB2, TAGLN, WNT11, EDN2, STEAP3, ACTN1, TSPAN5, PKM, PHLDB2, SYTL3, FOXS1, PEA15, ALDH9A1, NCF2, PCLO, PDLIM1, MSMO1,
SF3B6, MYL6, PALLD, CHD4, GLS2, MMP2, ACKR3, PRAME, SUGCT, GLRX, LRRN1, KRT8, RBPJ, SPANXB1, CKAP4, ANXA8L1, MAGEA3, DNPEP, TRIP13, NPPB, KRTAP2-3, CTSC, IFNGR1, HNRNPR, UBL4A,
COTL1, HAPLN1, TPT1, PPDPF, MYL2, DUSP12, IDS, C1orf198, CAPN2, EPHB3, RNF11, TGM2, SMIM29, MAGEA12, AXL, RPL11, AFG3L2, DNAJC5, PLK2, L1CAM, NOLC1, NEDD9, UCP2, MAGEF1, MICAL2,
F2R, CCNJL, KPNB1, CDC42EP3, TIMP3, ALDH3B1, ESYT1, PHGDH, SHISA9, ST6GALNAC5, SERPINE2, CREB3L1, SDK1, JPT2, EVA1A, PDLIM7, ACO1, KTN1, ZSCAN29, PTMA, SARAF, PDLIM4, MAGEA11, RPS14, BABAM2,
SOX9, RAC2, IGF1R, CLDN4, MRFAP1, TENM2, RUNX2, PCMT1, LMCD1, STX3, SF3B1, RAI14, LPIN1, CPPED1, WTAP, CCN2, MCM3, PSPH, OCIAD2, TLN1, LYPD1, CCDC50, CDK4, MMP24, GADD45A,
TAGLN2, FKBP9, GPC4, MPC1, MYC, COL4A2, PKIB, EEF1A1, SPTB, ANXA5, TPST2, SMG1, ELAC2, PRPF19, PEBP1, PXMP2, AHNAK, COL1A1, PDIA6, SRPX, SDC2, CNDP2, CERS6, PLPP4, PARVA,
TNFRSF1A, MYO5B, DNAJC11, DYNLL2, SYTL1, NUDT15, ADAMTS6, DUSP11, MAP1B, PPIF, CMSS1, ZCCHC24, AOX1, GPT2, NUAK1, DOCK2, MTCH1, NPC2, ALOX5, PABPC4, SAV1, MAP3K7CL, GPRC5A, AK5, S100A10,
ADI1, PHLDA1, ANXA2, MTPN, TACC1, GNG4, HNRNPA2B1, ZNF503, SMYD2, KRT18, ADGRG1, PYURF, CAMK2N1, TUBB6, GSTM4, PLPP3, SLC30A6, CIAO2A, LCTL, MYH9, YBX1, HPS4, BRF2, SYNPO, CDH4,
TIAM2, CLIC4, SPNS1, POTEF, CDK6, ATN1, COMMD7, HNRNPF, RASA3, EIF1, RAD23B, PARN, SP100, LDHB, CDA, YBX3, RIPOR2, TGM1, VDAC1, TSPAN3, EXT1, KIAA1671, WRNIP1, USP21, RHOBTB3,
ENC1, SHMT2, ZC3H15, SLC1A3, GFM2, HNRNPM, RMDN3, CCDC9B, HMGCS1

Link: https://pubchem.ncbi.nlm.nih.gov/compound/145986542
